# PPARG OE MOUSE GSE10192 CREEDSID GENE 2732

Organism: Mus musculus
Source: Enrichr library TF Perturbations Followed by Expression
Set type: genes differentially expressed after knockdown, knockout, mutation or overexpression of the named gene
Resource: http://www.ncbi.nlm.nih.gov/geo/

Up-regulated or higher (137):
Il7, Enpep, Rab9, Cdo1, Mcts1, Omg, Prss12, Ehd3, Crlf1, Cavin2, Sorcs2, Ptn, Il15, Rarres2, Dio3os, Dhrs3, Nat8, Mrps6, Tmem86a, Rag2, Ociad2, Steap4, Gpx8, Glul, Ggh,
Amy1, Gm2a, Cisd3, Cks2, Slc22a2, Matn2, Otor, Ifngr1, Gda, Fxyd1, Cdc20, P3h2, Nrn1, Sned1, Birc5, Plin4, Emc2, Plk1, Hp, Wfdc12, Sfrp1, Lpl, Plaat3, Ccn5, Agt,
Sash1, Chst7, Ccn3, Rgcc, Plod3, Lrg1, Adipoq, Arl6ip1, G0s2, Rtn4rl1, Plekhg6, Cfap46, Fmo1, Tnfrsf21, Frzb, Tspo, Pcolce2, Sulf2, Vegfc, Fam124a, Plpp3, Mgst2, Naalad2, Sult1a1, Adcy7,
Vcam1, Mfap5, Ywhaz, Rgs4, Clu, Gpr162, Lage3, Cd24a, Ube2c, Rspo2, Lrrn3, Efemp2, Abi3bp, Pde3b, Ltbp2, Aoc3, Tnfsf11, Vstm4, Sbsn, Dusp22, Gas2, Igfbp4, Epas1, Ggt5, Cebpa,
Sorbs1, Sparcl1, Tmem37, Cdc42ep2, Cirbp, Ptgs1, Galnt16, Adgrf5, Gpm6b, Nupr1, Tuba1c, Plekhn1, Orm1, Kng1, Cxcl12, Nipsnap1, Kif20a, Thbs2, Il1rn, Tagln, Tspan12, Acadm, Capn6, Hrct1, Mgst3,
Ccnb2, Dpep1, Rspo3, ADH1A, Coa3, Fkbp6, Cox8c, Angpt1, Hspb6, Tlcd2, Fgfrl1, Ramp2

Down-regulated or lower (358):
Cp, Cpne2, Aqp1, Ccne2, Slc7a6os, Col8a1, Vldlr, Eif2ak2, Cep83, Hoxd8, Tgfb2, Cemip2, Brinp3, Ndufaf4, Rcor1, Foxd1, Gpnmb, C1qtnf6, Wasf1, Olfm1, Cavin4, Max, Rnf149, Kctd15, Dusp6,
Otud1, Nostrin, Cbll1, Gpt2, Reps1, Usp46, Zcchc2, Gpr155, Fbn2, Rab20, Nrg1, Tmem121, Inf2, Lrrc75b, Mkx, Omd, Bst2, Fbxw7, Ak3, Itga10, Rfx7, Msl2, Ptbp3, Pnn, Emb,
Ltc4s, Utp20, Nrep, Efna1, Smtn, Prr5l, Cdc6, Pde8a, Cemip, Dhps, Epha3, Pdgfa, Ddx19a, Cbfb, Tnn, Armcx1, Tnfaip6, Trpv2, Spin4, Ap4e1, Nbeal1, Ccn2, Fmod, Stard4, Tnc,
Fgfr1, Parp8, Rab30, Tmem176b, Gpc4, Eea1, Ndrg4, Ythdc2, Eps8, Zfhx4, Pakap, Brd2, Ror2, Slco3a1, Cpeb1, Arpc3, Setd1b, Ncdn, Satb2, Myo5a, Camk2n1, Junb, Ptprg, Plekho1, Xpnpep3,
Frmd6, Nolc1, Tmem45a, Dlx1, Lrp8, Lonrf1, Zbtb41, Pappa2, Dstyk, Tanc1, Lrrc75a, Magi2, Lama1, Rbm19, Pde5a, Ehhadh, Nlrc5, Itga6, Dock5, Srebf2, B3gnt9, Atp7a, Rin1, Sinhcaf, PTPRVP,
Gchfr, Eml1, Klhl42, Sertad2, Sall1, Irx3, Klhl2, Ahnak2, Cpsf2, Wif1, Hsdl1, Rbak, Lrp4, Myh10, Eno2, Plce1, Gask1b, Egr2, Tgfb3, Manba, Isg15, Zfyve26, Gcnt1, Wnt4, Hk2,
Nkd2, Zcchc14, Lama4, Tfap4, Naa16, Zbed4, Sqle, Dbt, Pprc1, Ier2, Phex, Grb10, Megf10, Calcb, Pla2g7, Mboat1, Cdk6, Idi1, Il33, Fos, Cdk8, Prkg2, Itgbl1, Sap30, Taok3,
Fat1, Pcdh19, Zfhx3, Prkdc, Ptgs2, Nop58, Rap1gap, Rerg, Col11a1, Usp18, Tcf7, Il12rb1, Mfhas1, Clca1, Myc, Znhit6, Tug1, Bcl2, Pbx3, Smim13, Cpa6, Reep3, Urb2, Jazf1, Uggt2,
Celf5, Rell1, Nufip2, Ndrg1, Dhcr7, Fam20c, Fnip2, Lig4, Has2, Sbk1, Rrs1, Adamts1, Gdnf, Ddx21, Dnm3os, Csrp1, Fto, Mef2c, Pak3, Ccn1, Dmp1, Trib2, Ankrd1, Tapt1, Mettl25,
Ahr, Ccnt1, Zc3h18, Irx5, Ifit1, S100b, Sipa1l3, Xylb, Postn, Lmo7, Vac14, Dusp4, Dpysl3, Ncf4, Usp38, Elovl4, Adgra2, Retreg1, Tlr1, Sema4c, Sybu, Zdhhc2, Ivns1abp, Igip, Pdlim5,
Tnfrsf11b, Tbx2, Cd276, Gna13, Fnip1, Tom1, Acsl3, Col4a5, Mreg, Ep300, Fabp5, Mex3d, Ptchd4, Ifi44, Tst, Pth1r, Lamb2, Aqp5, Pdgfd, Foxf2, Pcdh18, Ptprd, Gxylt2, Casp8ap2, Clec11a,
Tmem170b, Pcdhb3, Dancr, Kctd10, Septin5, Agfg1, Baz1a, Tmem176a, Fbxo33, Pfas, Srpx, Ccn4, Spata13, Alpl, Khdrbs3, Slc41a2, Actn1, Nol8, Lrfn4, Klf16, Pik3r3, Etv6, Fn1, Irgm1, Sertad4,
Grb14, Tshz3, Lrch2, Itprid2, Tnfrsf19, CSF2RBP1, Egr3, Klhl30, Sema3a, P4htm, Rab4a, H2bc21, Gadd45a, Nol10, Mbtps2, Bhlhe40, Nexn, Porcn, Plac8, Kcnk2, Mmp14, Klf4, Egr1, Farp2, Pacs2,
Prex2, Plxna2, Bmper, Kcnt2, Pus7, Mafg, Plekhg4, Copg2, Sco1, Sc5d, Pus7l, Astn1, Met, Hmox1, Kif26b, Slc36a4, Cyp51, Dmxl2, Mvd, Thoc2, Fhod1, Msmo1, Afap1l2, Ibsp, Pard3,
Dlgap4, Apcdd1, Serinc5, Insc, Twist1, Nxpe4, Gadd45g, Setd5

Study: GSE10192
